Organism: Mus musculus (genes given as human orthologs)
Source: Harmonizome dataset GEO Signatures of Differentially Expressed Genes for Gene Perturbations
Set type: gene perturbation
Association: gene-gene associations by differential expression of gene A following perturbation of gene B
Measurement: gene expression by microarray

Increased expression (231):
CARD9, BTG2, ACTA1, SLC38A1, POSTN, PTPDC1, DRAM1, IFIT2, LPCAT2, PSMG3, DCAKD, NHERF4, WDR47, PLAAT1, COL14A1, MYH7, SLC16A7, LAMC2, FRMD8, TMEM196, CEP126, NR4A3, LYSMD1, KCNJ11, GABRG2,
PCSK6, CHAT, HSPA8, ROPN1L, XIRP2, HCN1, GOLPH3L, MKX, ZWINT, RBMS1, PLEKHO1, SLC35E1, CBLIF, KANK3, TUBAL3, ATP10B, FAM81A, GM2A, UCHL1, HERC6, ZNF627, KCTD16, SPRR1A, MYBPC1, ACTA2,
GOSR2, PDE7B, DDX54, SLC16A12, FGL2, HNRNPA2B1, JPT1, BCOR, PSD2, TMEM52B, IFIT1B, SCN4B, CILP, CC2D2A, OTUD1, TRMU, SPAG9, CTSK, CD200, HLA-DRA, TUBD1, TMEM185A, CBR1, MR1, GRM1,
PRKCQ, HADH, PHLDA3, TSSK1B, MRPS21, SLIT2, SEH1L, MVK, GRIK1, NAA16, MYOT, P2RY12, LRRC55, ADAMTS20, MCM6, AHCTF1, DRD2, CSNK2A2, ZNF676, MMRN1, ABCA5, OR7D4, ATP5F1B, LY6G6F, TRIM45,
CWC22, SLF1, URI1, TMEM109, MAFG, HSD17B7, CD70, HECTD4, NHERF1, DPYSL3, TRIP11, RNASEL, REG1A, TPH1, IMPG2, CD109, AMOT, WNT2B, LBP, SPTA1, ART4, INTS7, TRAT1, PACSIN1, NXPH4,
SVEP1, TRPM3, SLC38A7, RTN4RL1, CRH, MAPKAP1, ABCB4, MYT1, FHL3, OXNAD1, TBL1XR1, APOA2, MAN1A2, ANO5, ROBO2, MTMR4, SLC25A25, KCNA4, TLE5, KCNS3, AKR1C4, GASK1B, CCDC68, NSFL1C, CYTH1,
EDN3, ITGB1, STOML3, B3GALT2, ASTN2, MAP2K6, HSD3B1, FNTB, PHACTR4, MUC2, SH3GL2, SKP1, TSPAN5, CCDC8, NRSN1, PTPRN2, CHD9, OPTN, NAP1L2, ELOC, PTS, NAT14, TMEM132E, ZNF821, SPATA19,
RAB3IL1, ZNF827, SEC23IP, NIBAN1, ZNF641, ZNF697, ATP8A2, ATF3, RPS6KA2, KLHDC9, HSPH1, ENPEP, PPP2R2D, NOL12, ELP2, SNAP91, RORB, LGR6, SIGLEC8, PTTG1IP, KAZALD1, PTK2B, ZNF202, PKIG, NTNG1,
CPA3, N4BP2L2, E2F4, IRGQ, ETS2, ARL8A, CYFIP2, MGST1, EXOSC1, IER5, CD9, CNKSR1, SHISAL2A, ZCCHC7, PKDCC, TMEM125, LSM3, ARCN1, ASNS, KRCC1, PTPRC, RAB6B, H2BC11, AKAP5, PPM1E,
SH2B3, THBS4, LRRCC1, P3H1, TRIM59, SHISA4

Decreased expression (242):
SCN4A, CITED1, TERF2, MREG, DUSP16, MS4A15, KCND2, UCP3, LPAR6, PRR9, SOS1, C2CD5, MINDY4, RBM12B, WASHC3, LRRC69, ITPR2, PLCD3, AKR1B10, PRUNE2, ACSS3, SDHC, LPAR5, LECT2, TEX26,
SIGLEC10, HMGCS2, RAB22A, MRPL20, PLIN1, ALDH3A2, FKBP5, GCNT1, PDCD2L, SLC5A8, PAH, ST7L, ACSM5, BCAT2, WDFY1, MOGAT1, ANXA1, NLRP10, CCT8L2, CSNK1G2, NPL, IL15, C2CD4C, PRSS55, RNF122,
VEPH1, PTCHD3, EBAG9, ASB1, PARVB, FAH, PGAP1, VGLL3, TBC1D8, MCEE, AGBL5, PIGC, VWA3A, AMY2A, EHD3, TP53BP2, ISYNA1, HCN4, NAA15, FOXL3-OT1, LCLAT1, DNM3, SLC22A3, PPAT, TMEM39B,
ABCA12, PDK4, KCNJ5, ABRACL, RRAGD, TNFRSF14, KLHDC1, SMPDL3B, CTLA4, ATF7, FAT1, FCSK, GRAMD4, ACOT7, ADCYAP1, LGI1, RNASE1, GPR75, RBP7, OCIAD2, GJB4, ATP6V0C, SCYL3, MPV17L2, OAT,
MMP12, LRTM1, CREG1, LMO7, SLC35F1, ZNF182, ARHGEF40, FANCD2, AKR1B1, GDPD3, RIMKLA, BANP, PRPS2, PTGDS, DNAJB6, RTL3, LRRC15, GSTM1, GEM, NADK2, CNKSR3, PIK3R1, MOB1A, ZP2, PPIL1,
BTG1, GPT, NT5E, TMEM144, PM20D1, NT5DC3, MAST2, CLASP1, THNSL1, PLA2G7, STK39, DHX40, ZNF717, CPA4, NACA, FIGN, NTN4, ACVR1, PSMA8, SH2D1B, GIMAP1, BAMBI, USH1C, RNLS, PLBD1,
IL16, SELPLG, TMCO1, KCNK6, ADGRA2, PPIL4, EPN3, WNK2, TLK1, DNAJC30, CTRC, TCTN3, DDT, RBFOX1, LYRM9, CHADL, CCN4, ABCD2, CACNA1G, PSMB11, SMIM5, KCNV2, MRPS25, EFR3B, PDE1C,
UBE2Q1, SEC14L2, GTPBP3, RPP21, TMPRSS13, CES1, COLEC12, IMMT, PFKFB1, VRTN, CENPM, ABCE1, G3BP1, EFNB3, ELOVL1, POLR3G, ESCO1, TTC12, STT3B, TXNDC15, GABRG3, FGFR1OP2, FAM50A, PLEKHF1, ANO2,
RASL10A, PENK, MTMR14, ASNSD1, TRAF2, SAYSD1, ELOVL7, EGF, ANKRD22, GPR22, H1-10, CENPF, CCM2L, HOXC5, STAC3, EPHB4, POU3F2, MYORG, SLC4A3, CMTM8, GNB3, PCDHB12, PRSS58, BRWD1, COPS5,
PDZD8, NINJ1, PLEKHA7, OR8D2, MTTP, BLVRB, CSDC2, SLC15A2, MAOB, MGME1, GRHPR, CMBL, CLPTM1L, ADRA1A, CDK5RAP1, ZFP30, LEPR

Gene list: Gata-6_KO_GDS4782_330_mouse_Adult heart during pressure overload
Study: GDS4782
Link: http://www.ncbi.nlm.nih.gov/geo/query/acc.cgi?acc=GDS4782
